AE-72-UP91_0.01uM
Homo sapiens, Harmonizome dataset NIBR DRUG-seq U2OS MoA Box Gene Expression Profiles

Dose=0.01uM, 6-Chloro-2-hydroxy-N-methoxy-N-methyl-3-{2-[(R)-1-((2R,5R)-5-methyl-tetrahydro-furan-2-yl)-propylamino]-3,4-dioxo-cyclobut-1-enylamino}-benzene sulfonamide, Chemokine CXCR2 (IL-8 beta Receptor) Antagonists targeting CXCR2 (Novartis, 44629060)

Link: https://pubchem.ncbi.nlm.nih.gov/compound/44629060
Set type: drug perturbation
Association: gene-drug perturbation associations by differential expression of gene following drug perturbation
Measurement: gene expression by RNA-seq

Increased expression (7):
- TRMT112 (tRNA methyltransferase activator subunit 11-2)
- PFN1 (profilin 1)
- SCN4A (sodium voltage-gated channel alpha subunit 4)
- GAPDH (glyceraldehyde-3-phosphate dehydrogenase)
- TNF (tumor necrosis factor)
- ETHE1 (ETHE1 persulfide dioxygenase)
- NOP10 (NOP10 ribonucleoprotein)

Decreased expression (21):
RPS4X RPL30 RPL11 MPLKIP NME1-NME2 NCALD JPT1 RPS27A TIMM8B RPS20 MRPL53 SCAF11 USP21 PCLAF RPS23 SLC2A1 WWC2 COBL MPHOSPH10 ANAPC11 RSL24D1
